MAS1L knockdown 96h MCF7
Homo sapiens, Enrichr library L1000 Kinase and GPCR Perturbations

Set type: genes differentially expressed after knockdown, knockout, mutation or overexpression of the named gene
Resource: https://clue.io/

Up-regulated or higher (300):
CDC50A, PSMC5, DECR2, POU2F2, RPS18, CABP5, TNPO3, EMC7, KCNC3, RPL13P5, SNRPG, PLA2G6, FBXW4, CNIH1, SYNGR4, PPIL6, CACNA1H, HR44, SLC22A14, IGHA1, MOS, TRMO, CD80, CBR1, PTCD3,
GRIN2A, DGKI, PSMC1, DNAAF1, ODAD2, TREM1, PRSS23, RHCE, RAB1B, BRME1, MRPS16, CIB2, SPTBN5, RPL9, EWSR1, GJB4, EDRF1, OR2H2, OR1G1, OR52A1, SMPD2, SLC6A5, TNFSF15, SLC31A2, ADARB1,
OR6A2, ME2, HYAL2, TCP1, PTTG3P, MBD1, SPMAP2, TRMT61A, MLLT10, EIPR1, TBC1D2B, DNAH17, PSMD4, COX7A2, GJA8, DCP2, LSP1, TUB, CELA3B, GRM6, CHMP1A, ZNF280A, MAPK4, DNAJA4, SLC24A2,
IL33R, ANGEL1, SARDH, CTNNA3, CD244, STN1, RGS14, TRIM28, F11, DRICH1, MCOLN1, GLS2, SCO2, GPLD1, IFT20, EEF1A2, MKRN7P, MED7, EZH1, PPP1R12B, ULK4, GAR1, C8A, C6orf62, SLC49A3,
RREB1, ETF1, CMAHP, RPL35A, MASP2, RUSF1, ECH1, ACADS, LOC100129250, ZBTB32, NOS1, RCVRN, RBPJL, TGFB2, UQCR10, GNB1L, SAP30L-AS1, DLGAP1, RPS6KA5, CNTLN, KIR2DL1, GDF2, ALPK1, FNBP4, RXFP3,
URB1, HIF3A, CHRND, PPP6C, SERINC1, PDE1B, ADD2, CLPB, LAS1L, RPS15A, RPF1, ABCG5, PIH1D1, SHOX, NOLC1, ARR3, TRIM66, ZC4H2, TAF1A, NXPE4, AHSA1, WASHC5, FN3K, CCL13, PRPH2,
TXNRD3, FUT1, RGR, ABHD18, NOS2, CCDC30, EIF3A, IL1RAPL2, DRC3, NUP205, CRYBB2, RPS10, RPL30, CREG1, UNC5C, EFR3B, ISG20L2, ZNF335, RGS2, RPS4X, LOC100127972, GABRG2, NCR2, TSC22D3, PAX3,
POFUT2, GAD2, KCNJ10, RPL23A, COLQ, LCT, CROCC, PSMB1, GML, DNAH9, TOM1L2, COA1, TRMT2A, TRPM6, SP140, ZNF391, GNL3LP1, PLAC4, ZNF518A, CYP11A1, RALGPS2, ACR, RNF8, OCLM, BRD7P3,
KLHL35, KIR2DS3, EEF1A1, ATXN8OS, LRRC23, SLC1A6, MAT1A, RPL7, RPL7A, SPAG11A, H4C4, GHRHR, CEBPZ, NEUROD2, KIAA0753, FRMD8, GPR52, CRYGA, SF3A1, TMEM208, PSME3, KHDC4, MYO3A, DOK3, SATB1,
CSTF1, DHX15, CXCR1, TUSC3, RARS2, FSCN3, RBM26, MC2R, ABHD10, KLF15, STATH, GPR171, SDHB, LOC729164, DUS2, RIMS1, HMGN5, ETV3, GABRB2, HESX1, GABRR2, LOC647070, CFAP74, TNIK, IFNA21,
KRT84, TSPO2, EXOSC4, PNRC1, TRAPPC6A, ACKR2, PDE10A, NTN1, MMP27, RNGTT, OSM, DESI1, RBM38, GVINP1, IDH3A, URM1, FOXJ1, TRHR, STRADA, ZNF451, RIBC2, VRK1, PLA2G1B, SLITRK3, PAX4,
PTGER1, RPS15, OR7C1, RPL23AP32, LRRC47, APAF1, NCR1, ATP5F1A, WNT4, CTRB2, GLP2R, CHIA, WDR46, RHPN1-AS1, PLAC1, ITPA, GFRA2, DCHS2, OR10J1, POSTN, EPB41L4A, POU3F3, CYP2A7, RGS12, RPL41

Down-regulated or lower (300):
FLJ11292, RNF39, CSK, NAMPT, TJP1, ADAM15, MRAS, ALDOAP2, USP39, ITGAE, BNIP3, VDAC1, ABO, WTAP, NINL, ANK1, CCDC71, LOC100507630, RAB2A, KLHL22, ZMYM5, RFPL3S, ARHGAP33, B4GALT7, LAMTOR5,
BTD, CYP2D6, MSC, UGT2B28, MGRN1, ABCB6, SMARCC2, DSCR4, FOXB1, NPAS1, MPP2, PAPOLG, ACSL6, BEAN1, ELMO2, METTL18, TONSL, PDGFB, PLCH2, HABP4, ADGRB1, TRPC3, ELAC1, IGH, ANKRD2,
ZNF512B, CRBN, STX6, UBE2D1, THSD7A, MYO7B, ITM2B, SLC25A16, TMEM238L, CCN1, VENTXP1, PML, ZBTB7A, NR2F6, DAZAP1, COL4A3, SYT11, SLC12A3, KIF1A, SPEG, KAT6A, OR3A2, TNFSF12, FOXP3, ASCL2,
TAX1BP3, KCNQ4, CAMK2A, NPAT, XRCC1, GABARAP, SLC19A3, GP2, ISG20, SMARCAL1, UBE2W, RBM48, SYT5, POU3F4, TMEM259, DKK2, MIS18BP1, GPR135, GLE1, TNFRSF4, GNG3, SLC44A1, GPR45, CDK4, AMDHD2,
PSMD2, IL18BP, ARHGAP35, LARP6, CD226, NPR1, BORA, NT5M, SP140L, BLZF1, PER1, RBBP9, PTPN3, SENP6, INHBC, GPR37L1, WASHC3, FOXC2, TKT, PTDSS2, CHRNB1, OPLAH, KRT35, ZNF668, SAA3P,
TAOK3, PCDHB6, CEBPG, CERS6, PARP6, CACNA1A, ZFP37, HTN3, SLC13A3, CCL27, GMEB2, SRPK3, TRPC7, LOC100507164, MDM4, CDC5L, ATAD3A, H2BC14, ALK, FAIM2, CADPS, CA10, ZNF592, COBLL1, DNAJB14,
CLASP2, CDK5RAP3, NTN3, SOX14, ZNF239, EEA1, LRP8, ZFPL1, PIK3R2, WASHC4, NOL10, IGHV5-78, TIMM8A, TRIM33, IKZF2, ARID5A, SLC11A2, ABL2, HTR7P1, VSX1, ZBTB6, ONECUT2, TPRA1, INPP1, STAMBPL1,
MYO5A, DLL3, H1-1, ST8SIA4, TNFRSF10D, TAF2, SORBS3, SLC22A4, ZNF471, TPH1, PRDM9, FGF5, ILK, RXRB, HIC1, FGF6, H2BC3, FGFR1, ZNF224, PTPRA, TWF1, CNR2, NFKB2, ZKSCAN1, SNTB2,
EBI3, LMX1B, ARSD, FZR1, TYRO3, SCN7A, MUSK, GDNF, CYLC1, ZNF484, KAT2A, OGG1, DOCK6, CPLX2, RITA1, LINC00328, HIF1AN, TCEA2, C9orf40, LOC254896, CUL5, UBOX5, CCDC186, ZNF107, OGFR,
POGK, WNT6, GRN, H4C13, PANX1, HAND2, HOXB3, PAPSS1, NOL4, ZNF768, TLN2, F7, RAP2A, OTUD7B, ZNF701, GRM1, RERGL, HSD17B14, FADS3, GORASP2, EXOC5, DGKE, DTX2, EPHA5, PRKN,
ITGB3, RIF1, LOC441601, GRM7, GPR157, ZPR1P1, TMEFF1, MAPKAPK2, AP4E1, BCL3, MRGBP, PYGB, IL17RC, GP5, PHF24, ANKS1B, BCL7C, TWF2, MAPK8IP2, ICAM1, CHORDC1, ACTR1B, PRR7, LILRA2, FAM131B,
TSKS, TG, LOC399904, DDX49, STMN4, PRLH, FSCN2, SLC50A1, EFNA2, KCNF1, F2RL2, RNF216, LRRC37BP1, ZNF771, FABP2, ACAD10, TBC1D17, NDUFAF5, ZNF613, IGHG1, RAB28, SUGP1, MICU2, RAPGEF1, TCIM
